Gene list: SA-432998
Species: Homo sapiens
Database: Enrichr library LINCS L1000 Chem Pert Consensus Sigs
Set type: genes differentially expressed after treatment with a drug or compound
Resource: https://maayanlab.cloud/sigcom-lincs/#/Download

Up-regulated or higher (245):
ACTN4 ADAM10 ADAMTS5 ADO ALB ALDH1A1 ANPEP AP2M1 APOB APOBEC3B APOD ARHGAP29 ARHGEF3 ASPN ASRGL1 ATAD2 ATP5MC1 ATP6V0E2 ATP6V1C1 ATRN ATXN1 BAD BBX BMI1 BTBD3
C3 CALML5 CASP10 CCL8 CCN2 CCNE1 CCP110 CCR2 CD40 CDC25A CDK6 CDKN1B CDKN2C CENPB CFAP298 CFB CFH CHD4 CHGB CILP CLC CLDN10 CLIC5 CLU CNN3
COG5 COL15A1 COL3A1 COL6A1 COL6A2 CP CPB1 CPM CPOX CXCL1 CYBC1 DCLK1 DDX39A DEFB1 DGKZ DHRS2 DNAJC6 ECI2 EFHD1 EHBP1L1 EIF5A EIF5B ELF5 ELK3 ELP1
EXT1 FADD FAM171A1 FAM3C FEN1 FGFR4 FMO1 FOXC1 FSD1 GABRP GATA2 GBP2 GIMAP6 GLG1 GNPTAB GOLM1 GRIA2 HHEX HLA-DQA1 HLTF HMG20B HOMER3 HOXC6 HPF1 ID1
IL6R ISG20L2 ITIH5 KAZN KIF14 KLHL21 KLK5 KRT14 KRT17 KRT23 KRT7 LAMA4 LAPTM4B LMO4 LRRC17 LTF LY6E MAGEA1 MAGEA12 MAGEA3 MAGEA4 MAGEA6 MAGEB2 MAGEC2 MAOB
MAPK6 MAVS MCM10 MCM7 MED24 MEF2C MEOX2 MFAP5 MICB MMP7 MT1E MT1F MT1G MT1H MT1HL1 MT2A MUC16 NAA15 NAP1L3 NAT1 NBEA NCALD NCAM1 NDC80 NDP
NDRG2 NDUFV1 NFIB NFKB2 NMT2 NOSIP NR2F6 NUP43 OAT OSMR OSR2 PALMD PBK PCSK1N PDAP1 PDE4B PDGFRA PDGFRL PDLIM2 PDLIM3 PDP1 PEA15 PEPD PEX3 PFN2
PI3 PIP PLA2G15 PLK1 PLPPR1 PLSCR3 PMP22 POP5 POP7 PPFIA1 PPIF PPOX PROM1 PRPF19 PRPF4 PSMD3 PTGER4 PTPN3 RAB29 RARRES1 RBM42 RCAN1 RCN2 RECK RHOC
RNF144A RRS1 RTN1 S100A7 S100A9 SAC3D1 SCGB1D2 SCGB2A1 SCGB2A2 SCPEP1 SDC2 SEC13 SEPHS2 SERPINA3 SERPINA5 SFRP1 SLAMF7 SLC26A2 SMCHD1 SNAI2 SNAP25 SNX10 SOAT1 SOBP SPON1
STAT3 STIMATE SUV39H1 TATDN2 TCF4 TES TFRC TMEM147 TMSB15A TNC TNFSF10 TSPAN4 UQCRC1 VTCN1 WWP2 WWTR1 XPNPEP1 YES1 ZEB1 ZIC1

Down-regulated or lower (247):
ABCC1, ABCC3, ACAA2, ACKR3, ACTC1, ADGRG2, ADI1, AGA, AGR2, AHNAK2, AKR1C2, ALDH2, ALDH3A2, ALOX15B, AMACR, ANXA3, AOC1, APLP2, APOC1, APOLD1, AREG, ATF3, ATP10B, ATP6V1D, ATP8A1,
AUTS2, BAZ2B, BHMT, BLNK, CA12, CACNA2D2, CAPG, CD52, CD79B, CD81, CD99, CDCA4, CDH1, CDH17, CDKN1A, CEACAM5, CEACAM6, CELSR1, CEP57, CHAC1, CHMP4A, CLIC3, COXFA4, CPA3, CRNN,
CSRP1, CST1, CTH, CTNND1, CTSB, CTSE, CTSZ, CYP1A2, CYP26A1, DDIT3, DDIT4, DDX3Y, DKK3, DNAJB9, DNASE1L3, ECM1, EFNB2, EIF1AY, EIF4B, EPHA2, EPHA4, EPHB2, ERBB2, ETS2, EZR,
F3, F8, FAM13A, FAXDC2, FBN2, FBXO11, FGFBP1, FHL1, FLRT3, FN1, FOXF1, FSTL1, FZD5, G0S2, GAS6, GLS2, GLUL, GM2A, GOLPH3L, GPC4, GPX2, GSE1, HACD3, HBB, HERPUD1,
HILPDA, HMGB3, HMOX1, HOPX, HPGD, HSD17B4, HSPA5, IFI27, IFITM1, IL1RN, INSIG1, IRF9, IRS2, ISG20, ITGAE, KCNJ15, KDM5D, KIT, KLK11, KLK12, KRT13, L1TD1, LBH, LEFTY1, LGALS4,
LIPG, LMBRD1, LMO3, LPL, LRP4, LSM5, LXN, LY86, LYZ, MAOA, MAP1LC3B, MARCKSL1, MBOAT2, MCCC2, MED13, MGLL, MKNK2, MMP12, MOXD1, MREG, MS4A1, MSMO1, MTMR11, MUC2, NDRG1,
NEBL, NEFH, NKX2-1, NOX1, NPC2, NSDHL, NSG1, NUPR1, OAS1, OPHN1, P3H2, PAN2, PARM1, PCP4, PDZD2, PELI2, PGD, PHLDA3, PIP4K2B, PKP1, PLEK2, PMEPA1, PNMA2, PPP1R14D, PTPN13,
PTPRE, PYCARD, RARRES2, RCN1, RGS1, RGS13, RHBDF2, RNASE1, RNF43, RPS27L, RPS4Y1, RUBCNL, S100A10, S100P, SATB2, SC5D, SCD, SCD5, SCEL, SDS, SEC14L2, SEL1L3, SERPINB1, SERPINB2, SFTPA2,
SFTPB, SFTPC, SFTPD, SLC16A4, SLC19A2, SLC2A1, SLC7A11, SLC7A5, SLCO2A1, SORL1, SPINK4, SRD5A1, SSR4, STAT6, STC2, TCL1A, TCTN2, TENT5A, TESC, TFF3, TGFBI, TGM3, TMPRSS11E, TNFRSF10B, TNNC1,
TPD52L1, TRAF5, TRIM22, TSC22D3, TSPAN13, TUBB2B, TYROBP, UBE2D3, UBR4, UPP1, UQCR11, USP9Y, VEGFA, VEGFC, WFDC1, WWC3, XBP1, ZDHHC4, ZFAND5, ZFP36L1, ZNF185, ZNF589
